# Total Hippocampus App Ps1 GSE158995 1

Organism: Mus musculus
Source: Enrichr library RNAseq Automatic GEO Signatures Mouse
Set type: genes differentially expressed between conditions of a GEO RNA-seq study

Up-regulated or higher (250):
Gucy1a1 Gdpd2 Cep290 Hes5 Naa20 Gm16570 Nrxn1 Shroom4 Gm2163 Pafah2 Atp2a3 Steap2 Capza1 Casp9 mt-Nd5 Unc5d Trim15 Nme7 Gpnmb Suz12 Xrcc5 Rps18 Stk39 Gm13285 Igfbp6
Gm2810 Gm17076 Trnp1 Opalin Cnp Ythdc2 Ccl27a 3110053B16Rik CR974586.6 Gm9531 mt-Nd4l Gm10108 Or4e5 Gm13301 Ogfrl1 Fam199x mt-Nd4 Tspan2 Cwf19l2 Rps4l Fmn1 Gm13340 Kpna2rt 9130213A22Rik Ptprh
Rbm8a Nova1 Mdfic Cwc27 Prr5l Mettl24 Gm10600 Fbxo8 H2-Q1 Gm3375 Itgav Dchs2 Septin10 Gm3883 Pkd2 Ankrd12 Purg Ndst3 mt-Cytb Ccl21d Ppt1 Acad8 Ugp2 Pcdh10 Fam169a
Grin2d Gm17655 Zfp825 Spata31f1d Ctps2 H2ac19 Marveld2 Slc12a2 Slc25a51 H2ac20 Gm4353 H2bc18 Sox10 H2ac18 Armcx5 Ncapd2 Tra2a Fcrl2 Cldn20 Pcdh18 Pcdh11x 5830417I10Rik Pdlim2 Chm Actr3-ps
Megf9 Brwd3 mt-Atp6 Rims2 Luzp2 mt-Nd3 S100a9 Arsg Rab30 Or10h1b Tmem196 Zfp442 Hacd4 Gm10182 Gm8454 Myh6 Scnm1 Gm13302 Dcx B230307C23Rik Gm19963 Cxxc4 Phtf1 Epm2a Septin4
Atp6v1g2 Atp11b Ddx3y Cfap46 H2-D1 Pllp Ca2 Rps2 Gm12663 mt-Atp8 Rsad2 Gm5859 Mrpl48-ps mt-Co2 Rag1 Zdhhc17 Kcnj10 Tmem278 Btbd17 Rps3a1 Rpl34 Cdh7 Gm5891 Qdpr Ca14
Tet1 Tmem229a Adamts4 Ugt8a Cul4b Scn1a Slc4a10 Iyd Pls1 Amd-ps3 Nabp1 Acaa1a Fam81b Zfp979 Dcp2 Tubb4a Retreg1 Gm4202 Spata31f1b Sostdc1 Naxe Ppihl Slc31a1 Enpp2 Rtl8c
Tent2 Tars3 Cep250 Cldn2 Pik3r1 Folh1 Zfp850 Ttll7 Rab11b-ps2 Tuba8 Zfp51 Tox Cdk5rap1 Rffl Gm15446 Rpl3 Zbed6 Kcne2 Bloc1s5 Rpl5 Pde8a Ptpn4 Tmem178b Atp11c Rpl35rt
Nudc Gpr139 Zfp786 Mog Ccp110 Armh4 Cd2ap Il33 Trim59 Abcd2 Tmprss11a Zfp433 Col6a1 Cyp4f14 Htr5a Esco1 Gm4134 Polr1a Ninj2 Tnnc1 Gm10662 Chrdl1 Mal Lrrn4 Gm28661
Evi5 Tmod1 Gm8172 Sspo Sdhaf1 mt-Co1 Gbp6 Cfap20dc Sntg2 Hmga1 Hepacam Adss1 Kcnq5 Smyd4 Catsper3 Olfml3 Rad51d Tfrc Ttf2 H4c17 Apln Rbms1 Htr2c Papss1 Fam163a

Down-regulated or lower (249):
Npnt, Depp1, IL1F9, Arc, Tspan11, Cecr2, Pdia6, Ighd, Fcgr1, Siah2, Dusp4, Per1, Plaur, Zfp708, Cacna1h, Map3k19, Klf15, Hrk, Vps13c, Gm45186, Aoc2, Slc8a2, Kpna2, Pyroxd2, Itgb7,
Hmgcl, Hspb1, H4c14, Ifi203, Pgbd5, Ppp1r11, Foxk1, Gm5414, Gm13882, Chd9, C1ql3, H4c18, Arl4d, Bdnf, Gjb6, Arl5b, Kcnn2, Baiap2, Dact1, Txnip, Hs3st3b1, Cebpb, Mrps23, Dusp1, Fam180a,
Btbd9, Mrtfa, Zfp36, Vgf, Pdk4, Vps52, Tspan13, Dpf1, Capzb, Ahcyl, Dusp6, Capza1-ps1, Wipf3, Spsb1, Dgkh, Cacna1d, Cebpd, Hp1bp3, Maml3, Sik1, Lman2l, Hmga1b, Fosl2, Cracdl, Dbi,
Anxa11, Wnk4, Rras2, Prrt1, Lct, Gm13889, Egr4, Tmem50a, Dnajb5, Krt75, Itga7, Ppp1r3c, Ccno, RP24-560O24.2, Fam163b, Adam8, Klk1b22, Atf6b, Itpka, Fosb, Tsc22d3, Plekhn1, Gadd45g, Tnxb, Nr4a3,
Midn, Glis3, Wdr97, Egr1, Tmem39b, Aldh4a1, Aif1, Tnfrsf25, Egr2, Erf, Klf2, Adcy1, Ints11, Nfil3, Apod, Pcsk1, E030018B13Rik, Fhad1, Tob2, Stk16, Gm5478, C1qc, Gm45234, Irf2bp2, C1qb,
Il1rap, Ptpro, Npas4, Emd, Tiparp, Alkal2, Hsph1, Cdkn1a, Vwa3b, Cttnbp2, Adamts17, Gm3828, Zfp36l1, Timm8a2, Slc25a25, Junb, Rfx4, Gm3788, Nfkbia, Prkce, Lingo3, Gal3st3, Rps3a2, Pop1, Cyp26b1,
Gm9726, Cd59a, Ddit4, Gpt2, Iqschfp, Rpl34-ps1, Efnb1, Fat4, Gm6969, Tamalin, Irs2, Mmut, Arid5a, Crem, Trpa1, Ryr1, Gem, Fos, FUT10, Rps2-ps10, Lratd1, Shisa7, Csf2rb2, H2af-ps2, Gm17087,
Atp5mc2, Grem1, Hmgn2, Ier2, Gm43302, Maff, Stpg1, Aldh1a2, Krt6b, Egr3, Errfi1, Ang, Rps3a3, Plekhg5, Dsp, Bhlhe40, Mki67, Igsf3, H3c14, Gm15425, Ints7, Atf3, Dnajb1, Bag3, Hipk1,
Whr1, Arhgap39, Icam5, Rpl31-ps8, Map3k6, Rin2, Psmb5, Bcl6b, Gucy2c, Kdm6b, Rbp1, Ptpn14, Kcnf1, Gm13689, Stat3, Mt1, Dok3, Rita1, Mst1, Gon4l, Ift122, Zbtb9, Hspa1a, Rreb1, Vwa3a,
Dusp5, Klf4, A3galt2, Vps37b, Mdga1, Hoxc9, Rnps1-ps, Tmtc1, Pttg1, Sipa1l3, Tspan18, Gpr3, Nr4a1, Trib1, Ccn1, Spns2, Rtn4rl2, Sned1, Fgfr1, Stab1, Tatdn3, Dhx33, Scn3b, Homer1

Study: GSE158995
